Organism: Homo sapiens
Source: Harmonizome dataset LINCS L1000 CMAP Chemical Perturbation Consensus Signatures
Set type: small molecule perturbation
Association: gene-small molecule associations by differential expression of gene following small molecule perturbation
Measurement: gene expression by L1000 assay

Increased expression (1):
- C5 (complement C5)

Decreased expression (2):
- PARP2 (poly(ADP-ribose) polymerase 2)
- TCEA2 (transcription elongation factor A2)

Gene list: SA-1456220
